Top Neuron-Expressed Genes In Humans And Mice PMID29892006
Homo sapiens, Enrichr library HDSigDB Human 2021

Study: PMID:29892006
Set type: gene signatures collected for Huntington's disease research
Resource: https://www.hdinhd.org/

Genes (1026):
TUBB3, PRKCE, ACTR10, PGRMC1, DNM3, DDX1, IPO9, IDH3B, PBX1, CPLX2, GAPDH, GNB1, SV2B, UBE2B, HNRNPR, SYT4, PFN2, CACNA1E, CCT7, ZBTB38, MAP1B, HIVEP2, HSPA9, PSMD2, CNTNAP2,
CAPRIN1, WAC, KTN1, FAM171B, TUBB2A, KIF21A, CBX5, NUCKS1, SPTAN1, VDAC2, NEMF, UQCRC1, CTNNB1, UBE2D3, AGTPBP1, ATP5MJ, GNAI1, SNX27, RPS4X, NAP1L1, SELENOW, GDI1, PPP3R1, ROCK2, HNRNPCL2,
OAZ1, NKTR, TULP4, DCUN1D4, NDUFS1, TNIK, SRSF3, NTRK2, MACF1, SCD, SNAP25, SCN2A, MAPRE2, RPS14, STMN2, MEF2C, NCAM1, EEF1A1, SETSIP, CDKL5, RCN2, CCDC88A, CDC42SE2, RPS5, ARHGAP21,
PSMC2, SCN8A, ARL6IP1, ATP2B1, PRRC2C, KCNQ1OT1, PIK3R1, GABRG2, RRP1, SLC25A4, RPS25, RPL5, SLC1A2, MATR3, UBC, EIF3A, BZW1, ALCAM, RAN, UQCRC2, ERBB4, AP1S2, ATP6V1B2, TUBA1A, TPT1,
SRRM1, MBNL2, CD81, SPARCL1, CCT3, SNX10, RTN3, LMO3, GHITM, KALRN, MT-ND2, PCMT1, HSP90AA4P, VSNL1, NUDT3, AKR1A1, PTEN, LAMP5, USP22, LSAMP, TMEM130, ARF1, RPS3, PPT1, RALGAPA1,
ACO2, VPS41, SYNPR, APBB1, OGT, ARAF, TPT1P8, NSF, SLC2A14, SLC12A5, HDGFL3, VMP1, SLC25A3, YWHAH, TM9SF2, TMEM59, LRRC4C, GNG2, CAMTA1, GPRASP1, KIF3A, GLUL, COX6A1, NDUFA1, PGM2L1,
SCG3, RAP1GDS1, KCNH7, ARID4A, KMT2C, NSD1, ATP5PD, UQCRB, SUGT1, SNRPN, STMN3, STX12, HNRNPA2B1, SRP14, NAPG, ACSL3, SPOCK3, HMGB1, JAK1, EPS15, STMN1, ANKS1B, PRKCB, WBP2, GABRB2,
SF3B2, TECR, EIF4G2, TNRC6A, HSP90B1, EPRS1, TTC3, MTPN, RPS16, RPL6, SEC62, PLS3, PSMC5, KMT2E, DNAJB14, CAMSAP2, MAGED1, CLU, CALM3, GABARAPL2, TRIM2, MAPT, ARMCX5-GPRASP2, EPM2AIP1, PEA15,
FLRT2, ARHGAP26, ZCCHC18, TMEM132B, COX7B, ATP5PF, ATRX, OGDH, STX7, PAK3, ABLIM1, PPP2CA, GOLGB1, UBE2H, ANKRD46, HMGCS1, CLSTN1, UBL3, TOMM20, NALCN, NDN, NTM, GSK3B, HECTD1, OXCT1,
ZCCHC12, SRSF6, HMGCR, SERINC1, HSP90AB3P, NAP1L2, FKBP1C, UBR4, ELAVL4, EIF4B, EIF4A2, APLP2, BCLAF1, SYNGR1, CCT8, SRRM2, RAB6A, SFPQ, COX7A2P2, CACNB4, NEGR1, NDUFA10, NAPB, BEX1, HNRNPH1,
NFIB, ARPP21, GRIN2A, BNIP3L, EIF1, SEPTIN3, OPCML, PLK2, SLC9A6, CYCS, SCG5, FRY, YWHAQ, KIT, NFASC, MAP1LC3B2, NXF1, GAD2, USP11, HSP90AA1, GABARAPL1, SCG2, MLLT11, ALDOA, SEPTIN11,
EID1, KIF1B, RAB7A, IMPACT, PPM1E, DYNLL1, RAB6C, ATP6V0D1, FTH1, SPAG9, NCOR1, STXBP1, CTSB, FKBP1A, PTPRN, HP1BP3, DZIP3, GAS5, ATP5MC3, RAB18, GLRB, CCND2, SYT11, EWSR1, PLD3,
HPRT1, CCT5, USP24, RPL3, PI4KA, ATXN7L3B, SLC2A13, DNAJC5, MAP7D2, REEP5, UQCRHL, SUB1, RYR2, PAK1, TMEM106B, ARPP19, TUB, RPS24, OCIAD1, CAND1, NSD3, ATP1A2, RAD21, SRSF7, ZNF451,
VPS35, MARCKS, AP3M2, EGR1, NLGN1, PUM2, GMFB, GUCY1B1, CCK, TRIM44, RPL14, NPM1, FXYD6, ATP2C1, ARHGEF9, KCNMA1, SLC2A3, APC, RAB3A, PAM, MEF2A, ATP6V1A, LARP1, ABAT, MDH1,
MAN1A2, SREK1, RANBP2, PTN, PDHA1, CAB39, NTRK3, HNRNPK, RABGAP1L, RASA1, ARL8B, R3HDM1, ATP6AP2, MORF4L1, PLEKHB2, ANK2, RBM25, DNAJA1, MAP1LC3B, PTPRS, APPBP2, NECAP1, AP2M1, SORL1, GLG1,
NRXN3, DDX3X, CDS2, FNBP1L, TCF25, GDI2, SLC5A3, ATP5F1B, DLG2, TSN, AARS1, MAP1A, DISP2, SRSF5, KIF5A, RNF11, ATP9A, ATP2A2, COPA, EEF2, WDR26, YWHAB, SGIP1, SDCBP, CPSF6,
SERPINI1, ANKRD17, PLPPR4, DAAM1, TAGLN3, RGS4, PDE2A, BMERB1, U2SURP, H3-5, FGF12, PKP4, PEG3, COPG1, SSB, GPR22, RBFOX2, UBR3, ERC2, RPL19, CALR, DNM1L, ADAM22, ATRN, HSP90AB1,
UBE3A, CPE, ATP6V0A1, MYH10, CHN1, CPLX1, CLASP2, ETNK1, CSRNP3, RPL9, SLC24A2, ADD1, HSPA12A, YWHAG, MAPK10, CD200, PAFAH1B2, NDUFB9, CADM1, MORF4L2, RAC1, PCDH10, UBA1, SYN1, SRPK2,
NEDD8, PSMC6, GRIA1, FUS, CADPS, FKBP3, CDC50A, REPS2, SCRN1, ATP6V1C1, CCNH, CNTN1, DMTF1, CD47, ATP5PB, EIF5, MT-ND6, DMXL2, ATP2B2, CAMK2N1, DLD, PGK1, CX3CL1, NPY, SPIN1,
NPEPPS, DDAH1, FTO, TUBB, HSPA8, YLPM1, MAP4, TRIM37, ZEB2, ASH1L, ATP6V0E2, PNISR, HIPK1, PPP2R1A, LDHA, DLGAP1, PDE4DIP, ST13P5, TSPAN3, MYL12A, PURB, RAB6B, MGST3, MAGEE1, PJA2,
GPBP1, NCAN, CAMK2D, SMARCA2, GNAO1, PRNP, THY1, DYNLT3, SSR1, HSP90B2P, USP9X, MTCH1, GABRA4, SLC22A17, VDAC3, MAPK1, MARCHF6, HSPA4L, SPCS1, RBBP6, DKK3, PTP4A2, PFKM, NBEA, MFF,
CNRIP1, TSPAN7, MAP9, ARPC2, ATP6V1G1, ASNS, WNK1, TRIM9, GLS, AKAP6, GOLM2, CKB, NRSN1, SULT4A1, RPS9, ARNT2, SYN2, MT-ND4, EFR3A, SDHA, DYNC1I1, OXR1, ATP6V0B, SLC38A1, PPFIA2,
NF1, ATP5F1C, ZYG11B, GRIN2B, PLP1, STRBP, CIT, CCT6A, MSMO1, MYT1L, CHL1, EIF4G3, SETD5, BIRC6, GABBR2, PLCB1, INA, DGKB, ZWINT, BCL11A, JMJD1C, ANK3, MRFAP1L1, DNAJA2, EIF1AX,
CDC42, SV2A, CDH13, DYNLL2, GRM5, CALB2, ATP1B2, ATP6V1E1, HNRNPA3, DMD, ATP6AP1, OLFM1, RPL15, CELF2, EEF1B2, MYL12B, SNHG11, AKAP11, NELL2, CSMD1, TUBB4B, KIDINS220, SAMD8, HUWE1, GPM6B,
EEF1A1P5, STXBP5, OMG, PSMD1, PJA1, ENAH, PHACTR1, PPIA, NDRG3, ATP6V1F, SF3B1, INPP5F, CKAP5, TMSB4X, GOT1, DAZAP2, USP7, MPHOSPH8, NAP1L5, SBNO1, ADCY1, GAD1, ARHGEF12, LGI1, CHGB,
GDAP1, LPGAT1, PTPRD, MAP2, BPNT2, CYFIP2, PPP1R9A, EIF1AY, RAB3C, ATP5MK, ZC3H13, BPTF, CALM2, DDX5, PRKACB, SORBS2, PCDH9, SYNGR3, ELAVL2, COX7C, CSDE1, PPIG, SSBP2, YWHAZ, RTN4,
FBXW7, TOP2B, ATP5F1A, TACC1, PDP1, RCAN2, ZFAND5, RAB6D, SCAMP1, AP2A2, RBM39, CPEB4, SKP1, ROBO2, NRCAM, FGF14, ANKRD12, DNER, GNL3L, RAB11A, HSBP1, CALM1, HNRNPDL, TMBIM6, RSRC2,
CNR1, TCF4, FAM168A, NRXN1, ATXN10, RUNX1T1, NCKAP1, TAC3, TPI1, NPTN, SNAP91, SYT1, TARDBP, NUCLEOLIN, TTLL7, ENSA, MALAT1, ZFR, TRA2B, VXN, PCLO, SLTM, NAV3, PRKCA, GPI,
CLIP1, CACNA2D1, TAOK1, GRIA2, DPYSL2, ARID4B, UQCRH, ZMYND11, BLCAP, ST13, ARF3, CHORDC1, DDX17, COX6C, ZNF706, TUG1, H3-3A, SH3BGRL, RPL4, SCN3B, VSTM2A, HNRNPCL1, SATB1, VAMP2, RTN1,
CAP2, CCNI, ATP6V1D, MIAT, SLC25A12, GAS7, SLC25A5, KIF5C, WDR47, SLC39A10, PEBP1, WASF1, ITM2B, NRIP3, CYRIA, PFKP, TSPYL4, ZRANB2, TSPYL6, MIB1, CDC42BPA, CLK1, NARS1, LUC7L3, TCP1,
TCAF1, ABI1, TRIP12, PKM, CNBP, AMPH, CRYZL1, LONRF2, SON, RPS6, TMEM178B, OGA, AHI1, BRAF, HNRNPA1L3, ENO1, ATP6V1H, REV3L, COXFA4, CS, MT-CO1, ABCC5, PTPRZ1, RNR2, SARS1,
SET, CST3, HIGD1A, MYL6, PPP3CB, MIA3, SUMO1, RPL23, DMTN, MRFAP1, ACOT7, CFAP36, CLCN3, SPOCK1, TUBA1B, PARM1, UBR5, MT-CYB, PHIP, GPM6A, TIA1, AKAP9, DCLK1, HNRNPU, MT-ND5,
CAMK4, OSBPL1A, ENO2, SCN1A, SARAF, ARHGEF7, HINT1, TMX4, BEX2, SH3GL2, PSAP, SNCA, RPL8, HECTD4, SST, HNRNPC, ARGLU1, CANX, RBM5, RAB14, RPS3A, NECAB1, SIPA1L1, GAA, KIF1A,
PAIP2, TGOLN2, SEPTIN7, PPP3CA, NEDD4, GTF2I, NCALD, HSPA5, RPS11, TIAL1, DDX6, SLC4A10, TNKS2, FOS, PPM1A, AAK1, NREP, ADCYAP1R1, CLIP3, PPP2R2B, FEZ1, TIMP2, CTNND2, SLITRK4, ATP5MG,
PPP1R12A, COX4I1, ACTR2, HNRNPA1L2, ALDOC, SLC38A2, PTMA, PPM1K, GCC2, CDK14, ITFG1, ACTG1, MTURN, AZIN1, OLA1, TSPYL1, SERBP1, ST13P4, GRIA4, ST8SIA3, BMPR2, GRIA3, BRWD1, DNAJC6, CLTC,
ITPR1, QKI, BSN, ARF4, SPOP, GAP43, ARL6IP5, ATP1B1, TANC2, ABI2, ARIH1, HNRNPCL4, SLC1A3, GABRA1, ATP8A1, SMG1, DSTN, NEFL, TMOD2, VDAC1, MRTFB, YPEL5, DYNC1I2, FUT9, GPRASP2,
AHCYL1, PLEKHA1, SLC6A1, GNAQ, RUFY3, SRGAP3, NRN1, CAPZA2, SUCLA2, KIFAP3, PREPL, G3BP2, B4GAT1, MEG3, MT-ND1, YWHAE, CAMK2B, UCHL1, KMT2A, ZMYND8, ATP5MGL, PSIP1, CFL1, PPA1, RB1CC1,
NR4A2, VAPA, GABRB3, SPTBN1, SYNJ1, PPP1CB, ATF2, KCNQ3, NDUFS2, PDS5B, SQSTM1, EPHA4, UBQLN1, RACK1, SRSF2, WDFY3, RPL7, SNURF, TNKS, AFF4, UNC80, EDIL3, COX7A2, LANCL1, ENPP5,
PURA, USP34, EIF4E, HSPD1, ENC1, PRDX2, CACYBP, ASTN1, CELF1, FRRS1L, ATP1A3, CHMP5, FUBP1, MDH2, RPL21, PTBP2, PCDH7, NCOA1, PRKAR1B, REEP1, RNF14, VIP, APP, PCSK2, SLC35F1,
FOXP1, FHL1, ID2, ACTB, PARK7, EIF4H, IDS, WSB1, SERINC3, MYO5A, RSRP1, SYNE1, PSMB1, APLP1, NDUFA5, PRUNE2, MYCBP2, SRSF11, MTSS1, GABARAPL3, TAX1BP1, HERC1, PSMA5, DYNC1H1, HNRNPA1,
LDHB, ARHGAP5, RAB2A, DCX, PAFAH1B1, TRO, HSPH1, SOD1, FXYD6P3, LRRC7, SORT1, TSC22D1, CSNK1A1, CELF4, PRKAR1A, BCAT1, CCT2, PSD3, CADM2, ATP1A1, BASP1, SAR1B, NDFIP1, RELN, RASGRF1,
NDRG4
